Organism: Homo sapiens
Source: Enrichr library LINCS L1000 Chem Pert
Set type: genes differentially expressed after treatment with a drug or compound
Resource: https://clue.io/

Up-regulated or higher (25):
IGHM SMTN FN1 ME1 EGR1 HMGCS2 GADD45B SCRG1 TIMP3 SRPX SOBP SPINT2 EXOSC4 SYNM KIF2C ASPN BPI SERPINE2 CD24 PCOLCE2 IRS2 ASCL1 HMG20B NQO1 INSM1

Down-regulated or lower (40):
PSD3 RASGRP1 MAN1A1 MME NCOA2 KRT14 ADIRF ARL4A GNLY EGFR CASD1 SLC16A3 SPP1 SCGB2A2 ENPP2 PTGES AHR TM4SF1 MARCKS MDK TFPI2 ARID5B TNS3 SPAG4 CDC42
HOXA10 GJA1 PTN PLAAT4 GLUL VAV3 PRKCH SUV39H1 TBC1D9 S100A2 ANXA1 RBP1 BHLHE41 ST6GALNAC2 PLAAT3

Gene set: LJP006 MCF7 3H-XMD-1150-0.12
